# Darolutamide_NCI-H1792

Organism: Homo sapiens
Source: Harmonizome dataset Tahoe Therapeutics Tahoe 100M Perturbation Atlas
Set type: drug perturbation
Association: gene-drug perturbation associations by differential expression of gene following drug perturbation
Measurement: gene expression by RNA-seq

Darolutamide perturbation in NCI-H1792 cell line (Tahoe Therapeutics)

Increased expression (100):
HSP90B1 VIM PCBP2 HSP90AB1 NAMPT KDM2A GOLGA4 RBM39 AKAP12 KDM3A PTMA HSPA5 PABPC1 BASP1 GPRC5A EIF1 RICTOR NPM1 HNRNPA1 HSPD1 FAM13A OGA SMAD3 SPAG9 MT2A
PRRC2C CTNND1 ELL2 FTL UBR5 SRP54 ATP13A3 FNDC3B RPS12 ADM DSCAM RIOK3 ANXA2 ITGB1 FTH1 EEF2 KIF5B ABL2 WAC CANX HELZ OS9 RBPJ CALR TAF1D
POTEF KMT2C COPA ANXA1 YME1L1 RAB8B LDHA SOD2 B2M NEDD4L ENO1 RNF145 TRIO MYH9 ERO1A APLP2 COXFA4L3 FHIP1A AKAP9 NIPBL PIK3C2A RPLP0 PPP1R15A RPL12 PPFIBP1
CSDE1 RLF BZW1 VMP1 USP3 WDR45B GDI2 TFPI RPS3 HNRNPH1 UBA6 PDK3 TPR NFAT5 SETD5 SLC38A1 LMAN1 SFTPA2 DDIT4 YBX3 NAP1L1 MINDY2 SERPINE1 HNRNPDL ZFAND3

Decreased expression (100):
- PDE4D (phosphodiesterase 4D)
- FN1 (fibronectin 1)
- CDH13 (cadherin 13)
- ITPR1 (inositol 1,4,5-trisphosphate receptor type 1)
- SDK1 (sidekick cell adhesion molecule 1)
- NRG1 (neuregulin 1)
- CAMK1D (calcium/calmodulin dependent protein kinase ID)
- IGFBP3 (insulin like growth factor binding protein 3)
- MTSS1 (MTSS I-BAR domain containing 1)
- DPYD (dihydropyrimidine dehydrogenase)
- AGAP1 (ArfGAP with GTPase domain, ankyrin repeat and PH domain 1)
- HMGA2 (high mobility group AT-hook 2)
- MEF2A (myocyte enhancer factor 2A)
- ABCA1 (ATP binding cassette subfamily A member 1)
- MAGI2 (membrane associated guanylate kinase, WW and PDZ domain containing 2)
- MAML3 (mastermind like transcriptional coactivator 3)
- APBB2 (amyloid beta precursor protein binding family B member 2)
- GLCCI1 (glucocorticoid induced 1)
- NRP1 (neuropilin 1)
- TFPI2 (tissue factor pathway inhibitor 2)
- ANTXR2 (ANTXR cell adhesion molecule 2)
- PHLDA1 (pleckstrin homology like domain family A member 1)
- SERPINE2 (serpin family E member 2)
- PSD3 (pleckstrin and Sec7 domain containing 3)
- ITGA2 (integrin subunit alpha 2)
- FBN1 (fibrillin 1)
- CLMP (CXADR like cell adhesion molecule)
- PITPNC1 (phosphatidylinositol transfer protein cytoplasmic 1)
- TIMP1 (TIMP metallopeptidase inhibitor 1)
- NPAS2 (neuronal PAS domain protein 2)
- IL1B (interleukin 1 beta)
- MSRB3 (methionine sulfoxide reductase B3)
- ITGB3 (integrin subunit beta 3)
- OXR1 (oxidation resistance 1)
- TMEM165 (transmembrane protein 165)
- EFNA5 (ephrin A5)
- LRMDA (leucine rich melanocyte differentiation associated)
- SCD (stearoyl-CoA desaturase)
- RAI14 (retinoic acid induced 14)
- ADAMTS6 (ADAM metallopeptidase with thrombospondin type 1 motif 6)
- CDK14 (cyclin dependent kinase 14)
- DTNA (dystrobrevin alpha)
- TMTC1 (transmembrane O-mannosyltransferase targeting cadherins 1)
- COL7A1 (collagen type VII alpha 1 chain)
- PRRX1 (paired related homeobox 1)
- CUX1 (cut like homeobox 1)
- SUPT3H (SPT3 homolog, SAGA and STAGA complex component)
- JARID2 (jumonji and AT-rich interaction domain containing 2)
- GALNT18 (polypeptide N-acetylgalactosaminyltransferase 18)
- TRPS1 (transcriptional repressor GATA binding 1)
- SUMF1 (sulfatase modifying factor 1)
- SNX9 (sorting nexin 9)
- SGIP1 (SH3GL interacting endocytic adaptor 1)
- NHSL1 (NHS like 1)
- DIP2C (DIP2 acetate--CoA ligase C (putative))
- GLIS3 (GLIS family zinc finger 3)
- WLS (Wnt ligand secretion mediator)
- IFI44L (interferon induced protein 44 like)
- ANXA10 (annexin A10)
- ZNF804A (zinc finger protein 804A)
- SEPTIN9 (septin 9)
- CDCP1 (CUB domain containing protein 1)
- PYGL (glycogen phosphorylase L)
- CFAP20DC (CFAP20 domain containing)
- PTGS2 (prostaglandin-endoperoxide synthase 2)
- EGFR (epidermal growth factor receptor)
- STXBP5 (syntaxin binding protein 5)
- RNF213 (ring finger protein 213)
- SLC44A5 (solute carrier family 44 member 5)
- NAV3 (neuron navigator 3)
- CACNA2D3 (calcium voltage-gated channel auxiliary subunit alpha2delta 3)
- MCC (MCC regulator of Wnt signaling pathway)
- ENOSF1 (enolase superfamily member 1)
- MECOM (MDS1 and EVI1 complex locus)
- NHS (NHS actin remodeling regulator)
- GREB1L (GREB1 like retinoic acid receptor coactivator)
- SEMA3A (semaphorin 3A)
- TMEM131 (transmembrane protein 131)
- GPC6 (glypican 6)
- DNER (delta/notch like EGF repeat containing)
- ARHGAP22 (Rho GTPase activating protein 22)
- UBE2E2 (ubiquitin conjugating enzyme E2 E2)
- DIAPH2 (diaphanous related formin 2)
- PAG1 (phosphoprotein membrane anchor with glycosphingolipid microdomains 1)
- AADAC (arylacetamide deacetylase)
- ETV6 (ETS variant transcription factor 6)
- THSD4 (thrombospondin type 1 domain containing 4)
- SRGAP1 (SLIT-ROBO Rho GTPase activating protein 1)
- PLCB1 (phospholipase C beta 1)
- ARL4C (ARF like GTPase 4C)
- ANK3 (ankyrin 3)
- EFCAB13 (EF-hand calcium binding domain 13)
- NAV1 (neuron navigator 1)
- LRRC8C (leucine rich repeat containing 8 VRAC subunit C)
- ZEB2 (zinc finger E-box binding homeobox 2)
- PTGIS (prostaglandin I2 synthase)
- LTBP1 (latent transforming growth factor beta binding protein 1)
- ZC3H12C (zinc finger CCCH-type containing 12C)
- ASAP1 (ArfGAP with SH3 domain, ankyrin repeat and PH domain 1)
- BMERB1 (bMERB domain containing 1)
